Organism: Mus musculus
Source: Enrichr library RNAseq Automatic GEO Signatures Mouse
Set type: genes differentially expressed between conditions of a GEO RNA-seq study

Up-regulated or higher (250):
Abcc2, Abtb3, Adamts17, Adgrv1, Adrm1, Afap1l1, Ahcyl1, Amot, Anp32a, Anp32b, Anp32e, Aox4, Apcdd1, Arhgap11a, Arhgdig, Atad5, Atp6-ps, Rad54l, Aunip, Aurkb, B4galnt4, Bard1, BC048403, Bcl7a, Bclaf3,
Bicd1, Brca1, Brd7, Bub1, Card6, Ccdc136, Ccdc34, Cd276, Cenpi, Cep290, Cep55, Cep78, Chaf1a, Chic2, Chlsn, Cip2a, Clspn, Cnot6, Cyyr1, Dach1, Ddx21, Ddx3x, Dis3, Dlx3, Dna2,
Dock4, Dtl, Dusp4, E2f8, Ect2, Egr1, Eif3a, Eif3b, Eif5b, Entpd3, Epb41l2, Erich2, Esco2, Etv5, Evx1, Exo1, Ezh2, Fam199x, Fam229b, Fbxl21, Fmnl2, Fus, Fzd6, Galc, Gas2l3,
Gdf11, Gm10780, Gm12879, Gm13237, Gm14137, Gm15387, Gm7206, Gpc4, Gpcpd1, Gpd2, Gpkow, Grhl3, Haus6, Hbegf, Hells, Hnrnpa1, Hnrnpa2b1, Hnrnpa3, Hnrnpab, Hnrnpd, Hnrnpm, Hoxa6, Id2, Ier3, Ip6k2,
Ism1, Itgb8, Khdc1a, Kif15, Kif20b, Kntc1, Krt23, Lif, Lig1, Limch1, Lin9, Lmcd1, Lmnb1, Lratd1, Lrp8, Lyz3, Macc1, Malt1, Lpcat4, Mboat2, Mbtd1, Mcm6, Mcm7, Mcm8, Melk, Mif,
Mindy4, Mms22l, Msantd3, Mtbp, Mthfd1l, Muc6, Mybbp1a, Myef2, Nanos1, Nap1l1, Nasp, Ncapg, Ncapg2, Neto2, Noc4l, Nol10, Nolc1, Nucleolin, Nuf2, Nup107, Nup188, Otop1, Pabpn1, Pacsin3, Pbk,
Pcbp1, Pcbp2, Pcdhgb6, Pclaf, Pdgfrl, Phlda1, Phldb2, Pld5, Pls3, Pmpca, Pola1, Pola2, Ppl, Ppm1g, Ppp2r2a, Prex2, Prmt2ip, Proser1, Proser2, Prox1, Prpf39, Prss16, Prss22, Psip1, Ptpn12,
Pycr1, Racgap1, Rad18, Rad54b, Recql, Reps1, Rfx7, Rhobtb3, Rnf122, Rps15a-ps5, Rps6kl1, Rrm1, Rrm2, Rrp12, Rrs1, S100a11, Sass6, Scd1, Sp5, Sgo2a, Shcbp1, Ska3, Slc18a1, Slc1a7, Slc20a2,
Slc23a1, Slc30a2, Slc7a8, Slfn9, Smarcc1, Smc2, Snx24, Sp6, Spaca6, Srrm1, Sting1, Stox2, Sugp1, Supt16, Suz12, Sv2b, Syncrip, Taf15, Tagln2, Tcf7, Telo2, Terf1, Tesc, Tex15, Tgm4,
Thbs1, Ticrr, Tnfrsf10b, Trim29, Trmt6, Tubb2b, Tubb4a, Tubb5, Tubb6, Tubg1, Ubap2, Ubap2l, Uhrf1, Ulbp1, Upk3a, Usp22, Vash2, Blm, Wdhd1, Rad51, Ywhag, Zfp503, Zfp593, Zwilch

Down-regulated or lower (250):
2010003K11Rik, 2610528J11Rik, 5033404E19Rik, Aatk, Abca8a, Acer1, Adamtsl3, Adap1, Adgrg3, Adh1, Aff3, Afmid, Agpat4, Agtpbp1, AI854703, Alas2, Aldh1a2, Ankrd40cl, Apba1, Apob, Aqp1, Armcx3, Art3, Atp1a2, Atp5mc2,
B4galnt1, Bche, Bcl2l14, Bfar, Btnl1, Ca8, Cacna1c, Cacna2d1, Calb2, Calml4, Ccl6, Ccrl2, Cd177, Cd22, Cd8a, Cdh19, Ceacam18, Celf6, Chgb, Chp2, Chrm2, Ckm, Clec14a, Clec2h, Clmp,
Clybl, Cntn1, Coq9, Cpeb3, Creb3l4, Crisp3, Cyfip2, Cyp2d26, Cyp2j9, Cyp4v3, Daglb, Dbp, Dio1, Dixdc1, Dnajc4, Dnm1, Dpyd, Ech1, Edn2, Eno3, Epha7, Esrra, Fam174b, Fat4, Fbxl22,
Fmo5, Fuom, Galm, Gcg, Gimap1, Gimap5, Gm11437, Gm14403, Gm29394, Gpm6a, Gpr37l1, Grem2, Gstk1, Gstt1, Gucy1a1, Gvin2, Gypc, H2-M2, H2-T3, Hba-a1, Hba-a2, Hbb-bs, Hbb-bt, Hkdc1, Hmcn1,
Hmcn2, Hoxb3, Hoxd4, Hsd17b2, Hspa1b, Hvcn1, Icosl, Id4, Ifi203, Igfbp6, Ighv1-19, Ighv1-26, Ighv5-17, Igkv8-24, Igkv9-120, Inmt, Irf1, Irf8, Itk, Jph2, Kank2, Kazald1, Kcna2, Kcnf1, Kcnip1,
Klk1, Krt15, Lamc3, Lat, Lbh, Lefty1, Lipo3, Lmod1, Lrat, Lrp1, Maf, Mamdc2, Map1a, Map1b, Map1lc3a, Mapk12, Mertk, Mmp17, Mob3a, Ms4a12, Mturn, Naaladl1, Naprt, Ndst4, Ndufv3,
Niban1, Nkd2, Nkiras2, Nlrp1b, Nos1, Npr1, Npy4r, Nr1d1, Nr1h4, Nrp2, Ntn1, Ntrk2, Nupr1, Nxpe2, Osbpl2, Otc, Ovca2, P2rx6, P2rx7, P3h2, Pamr1, Pbld2, Pde1b, Pkhd1l1, Plcb1,
Plcl2, Plekha8, Plin4, Pnpla7, Pnpo, Ppara, Ppfia3, Ppif, Ppm1j, Prap1, Prelp, Prkcz, Prlr, Psd, Ptk6, Rarres2, Rasgrf2, Rasgrp3, Rassf2, Resp18, Rgs17, Rgs4, Rgs7bp, Rnaset2a, Rnf186,
Rnf212, Runx1t1, Ryr2, Sacs, Sct, Sdc3, Selenom, Sgce, Sh2d7, Sis, Slc16a5, Slc25a20, Slc25a34, Slc37a2, Slc66a3, Slco2b1, Smim24, Smpdl3a, Snapc5, Snca, Socs2, Sord, Speg, Sstr1, St6gal1,
St8sia5, Stard10, Steap3, Stum, Stx2, Susd2, Susd3, Sycn, Syndig1, Syp, Tacr2, Tcea3, Tmem200b, Tmem238l, Tmem35a, Tpsg1, Trps1, Trpt1, Trpv3, Tubb3, Vipr2, Wnt2b, Wscd2, Zfhx4, Zfp365

Set: Enrichment Iga-Dependent Lifespan Extension GSE90800 1
Study: GSE90800
